Organism: Homo sapiens
Source: Enrichr library LINCS L1000 Chem Pert
Set type: genes differentially expressed after treatment with a drug or compound
Resource: https://clue.io/

Up-regulated or higher (119):
MT1G DKK3 ACKR3 MT1E VSIG4 CTSS F3 WT1 CCND2 HBEGF DDX52 SRSF11 FEZ1 TBX3 SAT1 EGR1 FOXJ3 CCN1 CTSB ZMAT3 SMAD3 CDKN1A WIF1 BHLHE40 RALGDS
SCG5 RNMT HMOX1 PPIG SAMD4A MGST3 FHL2 APPBP2 SERPINA1 GLUL OPHN1 FBXO11 PRNP GADD45A RNF11 ENC1 S100A2 IFI16 DUSP14 EMP1 CST3 PLTP FOLR1 TMT1A GGT1
RGS20 GDF15 MT2A TFPI2 SPARCL1 CXCL8 PLAU USP36 IGFBP7 ARPP19 HOPX CD44 MAOA COL4A5 TSPAN1 MAFB ALDH5A1 CCL20 SLC1A3 RNASET2 CFI GPX3 PCGF2 AKAP8 SERPINB2
IFI27 UFM1 RBP1 CCR1 CGRRF1 PER2 CD163 AQP1 AKAP12 MT1X FOSL1 BAALC ADORA2B NR4A2 IGFBP5 CTTN MICAL2 ADAMTS3 GCLC CDH3 AREG CD52 ME1 MT1F TSPAN7
IGFBP2 MACROH2A1 ALDH1A3 SFN YTHDF1 RCBTB2 PSMB8 CASP1 CYFIP1 CHERP IFITM1 FBN2 RAMP1 FAM107A SLC4A4 WLS SELENOP ANKRD10 ECM1

Down-regulated or lower (61):
PAPSS2 CYBA CDC25A PDZRN3 ZDHHC6 CKS2 CDC20 PSMG1 MSRB1 TUBB HMGB1 CDC25B STMN1 ADGRG2 ARMCX2 YKT6 NPY1R TSPYL5 NIBAN1 IMPA2 POLE2 CEACAM1 NET1 IGKV1-5 ALCAM
PCM1 IGF1R TOP2A KDELR3 FADS1 POP4 CCNB2 KLHL21 HPGD MYB IDH2 JCHAIN SERPINE2 TRAK2 ADGRG6 CCNA2 FEN1 TFRC PPP1R3C CLTA CNOT7 HSPA8 CLIC3 MZB1 MSH2
GAS1 TSPAN8 SMC4 MRPL12 KANK1 CHMP4A MELK AURKA CXCL12 SKIC2 HMG20B

Gene list: LJP006 MCF7 24H-BMS-387032-0.12
